REXO4
Homo sapiens, CM4AI KOLF21J CRISPRi Gene Perturbation Atlas, Harmonizome

Up-regulated genes (271):
SPINT3, GEMIN7, VSX1, GABRQ, RAI2, PRICKLE4, APBB1IP, PIK3R6, LRRIQ3, SPINK9, CNTNAP4, ETV6, TMEM88, PERP, ADAT1, CD47, PGR, TGM3, ITIH1, HMGCLL1, RBPMS, MRLN, SPACDR, MYPN, HIF3A,
GPX8, DHH, ASB14, CARNS1, EDDM13, SLC7A9, DRAM2, ATP1A4, PRPF4, TNFSF10, NTPCR, CYP4B1, SELPLG, FAT2, SPC25, PIH1D2, HEPACAM, TGM1, HBA2, FAM81B, GSTM5, CCR3, AVP, TSSK6, PRDM1,
GDF15, C3orf22, SLC5A5, LMNTD2, LAMP3, CACNG1, DMRTB1, GK3, ZC3H11C, MEPE, EXOC1L, DOK2, HAO2, CASQ1, MDC1, TMCO2, SHCBP1, FAM153A, KRTAP13-4, FOXE3, CPT1C, KRT3, NABP2, CXCR2, LIX1,
SLC6A12, LIMK1, ZNF93, NPFFR2, MLLT6, RHEX, ACAT2, MAPK8IP2, DHRS4L2, CITED1, ZNF396, CYP3A43, ADAM20, SEPTIN12, LGALS8, STX4, LRRC4, ABCG5, OPN4, TNFSF15, SPMIP10, ZNF132, SLC1A1, IL9R, KLF9,
CERKL, TFAP2A, CCN3, DGCR6, ZNF366, CD68, CTAGE9, DIRAS3, FOXP3, IFITM10, CLDN5, ESF1, CABP5, WRAP53, MLANA, CFAP184, GORAB, FGFBP2, SCGN, SLC2A7, ASCL1, C19orf18, MRGPRX3, CHI3L1, EVI2A,
S100Z, DHX33, SQOR, BATF2, KIAA1143, LDB3, CGRRF1, GPT, TAS2R43, CPA1, HTR3C, GRAPL, CHRNB2, CDKN2B, UBE2D1, DRP2, PGBDF, CEP295NL, CHP2, ASCL5, AKNAD1, ZNF596, PIP, SPAG6, RP1,
C11orf87, KLC3, BTBD19, TMEM121, ROBO4, SNCG, MINDY4B, PHF24, HTR1B, PLCD4, SPNS3, AMIGO1, P2RY6, EDNRA, THEMIS, UBLCP1, RBM10, DDTL, RRAD, CMPK2, MAGEA6, ATOH8, GPT2, E2F7, IRX4,
ITGB3, EPX, GORASP1, DAGLA, POTEF, OR56A4, PRKAB2, CADM1, CTSW, ANKRD26, EHF, MFSD2B, RABGGTA, HAPSTR2, TFAP2B, FPR1, GJB5, ERICH4, TMPRSS11A, CST7, GDPD3, C5AR1, ODAPH, TPD52, C2orf76,
IL13, IBSP, IZUMO4, JCHAIN, OR2T8, POU3F3, PABPC4, FOXD1, RTL5, PLEKHG7, FXYD4, PLVAP, F7, SLC22A8, PPP1R9B, CYP2D6, DVL3, NCR3, OTP, AKR7L, UTS2R, TEFM, SCN7A, GABRD, PLEKHG5,
CD226, PVRIG, PCDHGA4, SCN2B, TTC16, NPC1L1, ENTHD1, SLC25A24, POU2AF3, EIF3F, ORM2, PCDHGB4, UBR2, MED13, PPEF1, PLIN2, SOWAHB, MYADML2, MUC1, MEIKIN, TMEM156, C8orf74, OR8D4, WT1, NPB,
BLOC1S5, CHRM3, TMEM45B, TMIE, FAT4, FAM240C, VTCN1, ICAM4, SHISA3, AMIGO3, AKAP3, NFILZ, TMEM89, AGTR1, EDN2, CIMAP1D, ERVFRD-1, BDKRB2, CPAP, TDO2, ENO4
